CRCGN009_HEPG2_24H:F03
Homo sapiens, Harmonizome dataset Carcinogenome Chemical Perturbation Carcinogenicity Signatures

potassium 1h-indol-3-yl sulfate 5.43 um perturbation at 24 h in HEPG2 (Carcinogenome)

Set type: small molecule perturbation
Association: gene-small molecule perturbation associations by differential expression of gene following small molecule perturbation
Measurement: gene expression by L1000 assay

Increased expression (259):
UBQLN2, P4HTM, VAT1, ADRB2, BTK, INPP4B, RPL39L, CHMP6, SQOR, GNAI1, MOK, BACE2, SYNE2, C2CD2, GATA3, TXNRD1, ST3GAL5, HERC6, NR3C1, CCL2, PIK3R3, ABHD4, CASP2, MVP, HLA-DMA,
SNAP25, LPAR2, ZFP36, EPHA3, TBPL1, CBR1, CBR3, PRKCH, RAP1GAP, TGFB3, GSTZ1, HOXA10, BCL7B, CXCL2, GARRE1, SATB1, CNPY3, CXCR4, PHKA1, STAT3, GLI2, CRYZ, UGDH, ANO10, ALDOC,
MAP7, STAP2, TIMP2, TEX10, MCM3, FZD1, BDH1, CHN1, SYNGR3, TATDN2, ATG3, SELPLG, HDGFL3, NUCB2, MYLK, HMOX1, DNAJC13, HEG1, TRAT1, STAT5B, DMAC2L, ITM2A, RECK, TRAM2, NSG2,
RAB3B, VGLL3, GABRB3, EGF, RBPMS, RALB, PLPP1, AK5, LOX, E2F2, LIN28A, ABCB6, POLD4, CSN1S1, CD47, GHR, EVL, ACOT9, EPHB2, PTPRM, ALDH3A1, VNN1, GABRG3, NUDT11, STK32B,
WIPF1, NSMAF, FOXJ3, DKK3, VAPB, MAN2B2, GGTLC1, POLR1B, PDGFRB, SCRN1, CASS4, EPHB6, EFCAB14, PIM2, GPR171, NOSIP, TMEM39B, FCHO1, SORBS3, TXNDC15, UBASH3A, IL37, CCNF, SPATA31C1, CD96,
ATP1A3, SMYD3, SLC35F6, TG, CCNA1, TRIM6-TRIM34, CYTIP, DNTT, NQO1, DOCK10, SLC17A5, THRAP3, BHLHE40, TESPA1, HERC3, BAMBI, CD69, SLC25A24, PTGER2, CMKLR2, LOC124907090, KAT7, PTPN21, KEAP1, MINAR1,
CETP, TNFRSF1B, NUDT9, ANGPT1, VGLL4, NTSR2, MALT1, MSMB, KCNK1, FMO1, H2BC15, TSPYL1, OXSR1, GUSB, SKAP1, METTL9, PIK3CG, LY6E, DDX60, OR2H1, SH3YL1, FBXL7, KCNJ10, PRB4, HTR1D,
PLK3, PWP2, NECTIN3, SH3D19, COL14A1, CTAGE8, GABRR1, GDF3, ERBIN, KLRC4, MAT2B, TMEM106B, HAVCR1, ADGRE5, HNF1B, PIWIL1, TSHR, AGO1, NID2, GSTK1, MAF, KIF21B, CCDC85B, GAK, SLC15A2,
IQGAP2, SP140, RELB, CXCL12, KCNH1, PHACTR4, LOXL1, ACVR1, HTR1F, SQSTM1, FBN1, LRRTM2, PCOLCE, UTRN, ITGAL, COL6A3, MAGEL2, KYAT3, BRDT, GET1, PRKAG2, DPPA4, ZAP70, PREX2, PDCD6IP,
P2RY10, LPGAT1, HTR5A, PLA2G2F, PRDX4, NANOG, CDC45, CNTN1, FAT4, BDNF, CUBN, EDN1, OAS3, ETV6, WNT5B, SIRT3, FOXO3, KIT, ADAM29, CZIB, AGTR1, TMPRSS3, TRAK2, SFTPB, TP53I3,
SYT1, IFNG, BEX4, AANAT, POU5F1, EHMT1, ARHGEF5, GLT8D2, PPP1R17

Decreased expression (243):
HERPUD1, CAB39, TCTN1, ZDHHC6, ISOC1, SLC35F2, TRIB3, FASTKD5, PLEKHJ1, PGM1, RGS2, BIRC2, ST6GALNAC2, ETS1, PKIG, SLC7A5, RFC2, FAIM, POLR2K, SUPV3L1, FBXL12, ANKRD10, LOC124907782, SLC25A14, CIAPIN1,
SCAND1, GNAS, SPAG4, MYL9, SGTA, TLCD3A, POLE2, TXNDC9, NGRN, RRP12, ERBB2, OXA1L, DENND2D, RHOA, CRTAP, TOGARAM1, NSDHL, GFOD1, GRB7, MAP4K4, NUDC, ABCF3, PSRC1, NRIP1, RFNG,
CHIC2, THOP1, ASDURF, SHOC2, ZNF473, SLC25A32, SNIP1, XPO7, TOR1A, CRELD2, IRGQ, HMG20B, S100A2, S100A3, MRPL4, PIK3R4, TBP, ABHD6, E2F5, TIMM44, RPL35, CENPE, MICALL1, NENF, PLEKHF2,
FGFBP1, PLAT, TBC1D10C, WHR1, PRPF4, NFKBIL1, DCK, MTPAP, FBXO3, HOXA5, MAPKAPK5, PWWP3A, UGGT2, LIN37, PDSS1, EOLA1, HYOU1, PHKG2, TMEM176B, HAT1, ZNF586, BCS1L, RBX1, MTA1, DNAAF5,
COX6C, EMC6, MIS12, S100A8, IKZF5, PDGFA, RPL23A, EEF2, HLA-B, ZNF232, SLC66A2, EGR1, GAA, ERH, RPS29, ANKRD46, CASP7, UTP6, MANF, CLDN6, TUSC2, ZFAND3, ISOC2, CTNND1, CEBPB,
ADNP2, RPS23, EMD, TDG, NUP85, HMGA2, KHDRBS3, SLC5A6, RPL9, RPS18, RPL41, RUBCNL, ITGB1BP1, AAR2, PUM3, VAMP8, CCDC92, MKNK1, MECR, MMP10, MCUR1, RPL39, RPL7A, SYNGR2, RPS13,
UTP14A, PYDC1, EEF1A1, CEBPG, ZFAND1, OGFOD1, POLR3F, RPS15A, MYBL2, TLE1, ZNF7, HTD2, RPUSD2, ABRAXAS2, MIURF, OSER1, NDST4, RPS10, CIAO2B, OXR1, ENPP4, APBA3, UBAC1, LITAF, CDKN2A,
TMEM231, PTPRE, TIMM23, ZNF184, ARFIP2, NPM3, DKC1, STOML2, TAF11, ZNF629, COL9A2, SLC39A7, GNL3, WDR37, MINPP1, KRT6B, RING1, NOC3L, IFT20, H2AB2, XPNPEP3, BARX1, COX7A2L, CCDC59, MED17,
UBL5, PDZD8, PGAP3, PRRC2A, CDC40, GEMIN6, ZRSR2, AHCTF1, ARID5B, PSMD12, PDZD2, RPS4X, SEMA4C, ING1, SUSD6, CSNK1G3, TGDS, ZNF706, NHLRC2, MIA, IRF2BP1, PRAF2, RPL32, ENY2, ENTPD7,
CSTF3, MAK16, BRIX1, THAP1, PAM16, ANXA8L1, LARP4, DSN1, PPIP5K1, ZBTB10, NKRF, MAGI1, BIRC5, RPS17, KRT5, HLA-A, NOP16, COL11A2
